Organism: Homo sapiens
Source: Enrichr library Drug Perturbations from GEO
Set type: genes differentially expressed after treatment with a drug or compound
Resource: http://www.ncbi.nlm.nih.gov/geo/

Up-regulated or higher (271):
ABCA5, ACADM, ACADVL, ACSL1, ACTN2, ACTN3, ALDOA, ALPK3, ANK1, ANKRD2, ANXA7, APOBEC2, APOD, ARID5B, ARPC2, ARPP19, ART3, ATP5F1B, ATP5F1D, ATP5F1E, ATP5MC1, ATP5MC2, ATP5MC3, ATP5ME, ATP5MG,
ATP5MJ, ATP5PB, ATP5PF, BAG1, BLCAP, BTBD1, BTF3, BTG2, C1orf21, CA3, CACNG1, CAP2, CAPN3, CASQ1, CDC37L1, CHCHD2, CHCHD3, CHKB-CPT1B, CIRBP, CISH, CKMT2, CLIC5, CNBP, COQ8A, COX4I1,
COX5A, COX5B, COX6B1, COX6C, COX7A2, COX7B, COX8A, COXFA4, CRYM, CSDE1, CYC1, CYCS, DCXR, DECR1, DEPTOR, DGCR6L, DLAT, DLD, DNAJB6, DRG1, DUSP3, ECH1, ECHDC3, ECI1, EIF3G,
EIF3K, EIF3L, EIF4A2, ELOB, FABP3, FHL1, FHOD1, FKBP3, FLNC, FOXO3, FTH1, FTH1P5, GABARAP, GAMT, GLRX, GLUL, GNPAT, GOT1, GSTM1, GSTM2, GSTP1, GSTT1, GTF3A, GYPC, H3-3B,
HADHB, HAX1, HBB, HBG2, HDAC10, HIGD2A, HNRNPA1, HNRNPA1P10, HNRNPA2B1, HRC, HSP90AA1, HSP90AB1, HSPA8, HSPA9, HSPB7, HSPB8, HSPD1, IDH3A, IDH3B, IFITM3, KARS1, KLHL41, KTN1, LAP3, LDB3,
LOC100507620, LPL, LRRC2, MACROD1, MAFB, MAP4, MB, MDH1, MIR22HG, MKNK2, MORF4, MPC1, MRPL23, MRPS18B, MT1H, MYBPC1, MYH2, MYH6, MYH7, MYL11, MYL12A, MYL2, MYL3, MYOM1, NACA4P,
NCOA4, NDUFA10, NDUFA3, NDUFA8, NDUFA9, NDUFB4, NDUFB7, NDUFS3, NDUFS4, NDUFS6, NDUFS7, NDUFS8, NDUFV1, NDUFV2, NFE2L1, NFKBIA, NMRK2, NOP53, NR1D2, NRAP, NUCLEOLIN, OLA1, OPTN, OSBPL9, P4HA1,
PADI2, PALLD, PCBP1, PER1, PGM1, PHB2, PHYH, PKIA, PLN, POLR1D, POLR2I, PPP1CB, PPP1R1A, PPP1R3C, PRDX6, PRKAR1A, PRMT1, PSMB6, PSMC1, PSMC2, PSMD7, PSMD8, PSPH, PTP4A1, PTP4A3,
PTPN3, PTPRO, RAD23A, RAP1A, RBFOX1, RBMX, RCAN2, REPIN1, RETREG1, RGS5, RNF34, RPL10, RPL18AP3, RPL19, RPL21, RPL36AL, RPL3L, RPS11, RPS14P3, RPS16, RPS25, RPS29, RPS8, RSL24D1, SDHD,
SERPINB6, SET, SETP4, SLC25A4, SLC38A2, SORBS1, SPAG7, ST13, STBD1, SUCLA2, SUCLG1, SYNPO2L, TACC2, TALDO1, TCAP, TECR, TFRC, TMA7, TMEM11, TMEM14B, TMEM70, TNNC1, TNNC2, TNNI1, TNNT1,
TOB1, TPI1, TPM2, TPM3, TRDN, TRIP10, TUBA4A, UBAC1, UBC, UGP2, UQCRB, UQCRC2, UQCRQ, USP47, UTP11, VDAC1, VDAC2, VDAC3, WDR82, YBX1, YBX3

Down-regulated or lower (329):
S100A6, KLF10, CALM2, RPL32, HSPB3, HLA-DPB1, CFD, FLOT1, RNASE1, NOMO2, POLR2J, ZNF706, C3, IGFBP5, EEF1A1, AKR1C1, RPS3A, PPIA, FAM89B, HLA-DRA, SPARC, NIPSNAP2, EEF1A1P9, RPS21, TGFB3,
LGALS3, SMPX, RHOA, GATM, ECHS1, RPS18, MT1HL1, RPS24, CHRNA1, GNAS, MYOM2, MYOZ2, IL32, CSRP3, SNRPD2, CLEC3B, ACTG1, MEF2C, MAGED1, TUBA1C, PYGM, HLA-E, NDUFC2, UBA1, SYNE2,
ANXA2, CUEDC2, RPL37A, CYAT1, MYBPC2, CD74, MYL6B, BAG3, PSME1, RTL8C, PDLIM1, RPL7A, PFN1, MORF4L1, LDHA, TSPAN3, NAA50, XPO1, LOC100129361, S100A1, TMSB10, TMT1A, TMEM258, RPL10A, RTN4,
ASPN, TUBB, TXNIP, PRDX1, MMP2, CIAO2B, FNDC3B, COL5A2, SELENOP, RPL13, HLA-DRB3, TRMT5, S100A10, TPM1, ACTR10, DYNLL1, POMP, ATP1B1, SLC24A3, DYSF, NME1-NME2, SNX3, FTL, CST3, UAP1,
NT5C2, PABPC3, STAT3, MYL5, ALDH2, DCN, CXCL12, COL6A3, UQCR10, G0S2, ATP5F1A, RPL31, MYL6, MYOZ1, NIBAN1, TUBA1A, SMPDL3A, AKR1B1, COQ2, NDUFB5, HLA-DPA1, CRYAB, HLA-A, A2M, KBTBD2,
ATRAID, COL1A1, ZFAND5, SGCG, HCFC1R1, HLA-C, FN1, RPS15, RPL34, TUBB4B, DES, H3P6, MZT2A, RPS6, ZBTB16, COL6A2, RPL30, COL1A2, NDUFB3, NDUFB6, EPM2AIP1, MIF, LUM, RPS15A, RPS27A,
S100A4, CD63, CAB39, DDX5, CACNB1, NREP, SOBP, PAM, FBXO40, MLF1, PLA2G2A, COX7A1, B2M, ACTC1, AKR1C2, TNNI2, MGP, PLA2G4C, HSPB1, PKM, TRIB1, RPSA, ZNF106, RPS17, CYB5R3,
LMCD1, AGL, SGK1, RPL3, RPLP0, HLA-B, NDUFA6, SLC2A4RG, ILK, PTGDS, MRPS10, COL15A1, LDHB, MT1X, JTB, ATP2A1, HMGN3, DBI, PLAAT4, PDLIM3, TUBB6, DDN, NDUFB2, FXYD1, HSPA2,
FEZ2, TMSB4X, RPS14, RPL37, RPL11, SUMO2, AK1, RPL27, MAP7D1, GSTM3, IFNGR2, RPL22, KAT2B, RPL29, MXRA5, RPL13A, AOPEP, CASQ2, RPS2, MDH2, SRPK3, ACTB, NOSIP, IGF2, TOMM6,
ACAT1, RPL23A, PARK7, RTN2, ACTA1, SYNC, RPL9, MYL1, OSBPL1A, MEST, RPL35A, PPA1, GSN, PTP4A2, RRAD, CCDC69, RPL41, SAR1B, ISCU, PDLIM7, RPS20, TTN, HMGN2, HERPUD1, RAB5IF,
POLR2L, UBE2G1, DCAF6, HLA-DRB1, RPL17, ENO3, ARL6IP5, COX17, SRP14, PSME2, MYH8, BTN3A2, COL3A1, IFIT1, RPS5, SLN, HSPA1A, NDUFC1, SCN1B, MYH3, HLA-DRB5, RPL15, ITGB1BP2, OAZ1, UBA52,
BANF1, AKR1C3, PABPC1, RPS4X, IRAK1, PFKM, CFL1, SERF2, GAPDH, GPI, TSC22D1, NGRN, SELENOW, ITGAE, SH3BGR, CD99, SERPINF1, TLE5, PINK1, ADCY2, DUSP26, RPL26, MFAP5, GATD3, NES,
RPL27A, FSTL1, ACTA2, CALM1, VIM, PKD1P1, MGST3, HINT1, FAU, ATP6V0B, CAPNS1, RPL13AP6, ITM2B, ANXA1, THBS4, EEF2, RPL12, RPL4, MGLL, GPX4, GABARAPL2, GPNMB, MYL12B, MYH1, FBN1,
EEF1B2, RPL36A, RTRAF, TUBA1B

Gene set: testosterone 6013 human GSE5106 sample 3206
Study: GSE5106
